Gene list: CPC006 PL21 6H-dg-041-40.0
Species: Homo sapiens
Database: Enrichr library LINCS L1000 Chem Pert
Set type: genes differentially expressed after treatment with a drug or compound
Resource: https://clue.io/

Up-regulated or higher (110):
- TCF3 (transcription factor 3)
- ZNHIT6 (zinc finger HIT-type containing 6)
- HFE (homeostatic iron regulator)
- C2CD2L (C2CD2 like)
- ADH5 (alcohol dehydrogenase 5 (class III), chi polypeptide)
- CDC14A (cell division cycle 14A)
- GLUD2 (glutamate dehydrogenase 2)
- CPNE3 (copine 3)
- RREB1 (ras responsive element binding protein 1)
- EXT2 (exostosin glycosyltransferase 2)
- SLC26A1 (solute carrier family 26 member 1)
- GORASP2 (golgi reassembly stacking protein 2)
- CLCA2 (chloride channel accessory 2)
- PRRC2A (proline rich coiled-coil 2A)
- ATP2B3 (ATPase plasma membrane Ca2+ transporting 3)
- TRIB3 (tribbles pseudokinase 3)
- SMC1A (structural maintenance of chromosomes 1A)
- ZNHIT3 (zinc finger HIT-type containing 3)
- PLCE1 (phospholipase C epsilon 1)
- BNIP3L (BCL2 interacting protein 3 like)
- GRM4 (glutamate metabotropic receptor 4)
- ERLIN1 (ER lipid raft associated 1)
- ELOC (elongin C)
- JUN (Jun proto-oncogene, AP-1 transcription factor subunit)
- REX1BD (required for excision 1-B domain containing)
- GBP2 (guanylate binding protein 2)
- CHML (CHM like Rab escort protein)
- APEH (acylaminoacyl-peptide hydrolase)
- HUS1 (HUS1 checkpoint clamp component)
- EI24 (EI24 autophagy associated transmembrane protein)
- L1CAM (L1 cell adhesion molecule)
- FBXL12 (F-box and leucine rich repeat protein 12)
- CDK13 (cyclin dependent kinase 13)
- ZNF79 (zinc finger protein 79)
- SLC27A3 (solute carrier family 27 member 3)
- DDX28 (DEAD-box helicase 28)
- EPOR (erythropoietin receptor)
- CHD7 (chromodomain helicase DNA binding protein 7)
- KRT5 (keratin 5)
- CDH3 (cadherin 3)
- DRD2 (dopamine receptor D2)
- NR0B1 (nuclear receptor subfamily 0 group B member 1)
- CTRB2 (chymotrypsinogen B2)
- NRP2 (neuropilin 2)
- OPRM1 (opioid receptor mu 1)
- IFNA2 (interferon alpha 2)
- HNRNPL (heterogeneous nuclear ribonucleoprotein L)
- BCL2L14 (BCL2 like 14)
- PPFIBP2 (PPFIB scaffold protein 2)
- NR1H2 (nuclear receptor subfamily 1 group H member 2)
- SMYD3 (SET and MYND domain containing 3)
- ARNT2 (aryl hydrocarbon receptor nuclear translocator 2)
- BTF3P11 (basic transcription factor 3 pseudogene 11)
- C2CD5 (C2 calcium dependent domain containing 5)
- AP3S2 (adaptor related protein complex 3 subunit sigma 2)
- ASRGL1 (asparaginase and isoaspartyl peptidase 1)
- ZWINT (ZW10 interacting kinetochore protein)
- TBXA2R (thromboxane A2 receptor)
- MVB12B (multivesicular body subunit 12B)
- ABCD3 (ATP binding cassette subfamily D member 3)
- MAIP1 (matrix AAA peptidase interacting protein 1)
- ARHGAP25 (Rho GTPase activating protein 25)
- GAL3ST1 (galactose-3-O-sulfotransferase 1)
- CLN5 (CLN5 lysosomal BMP synthase)
- DCAF10 (DDB1 and CUL4 associated factor 10)
- CUL9 (cullin 9)
- ZSCAN12 (zinc finger and SCAN domain containing 12)
- CDHR1 (cadherin related family member 1)
- CCL25 (C-C motif chemokine ligand 25)
- NR0B2 (nuclear receptor subfamily 0 group B member 2)
- CEP76 (centrosomal protein 76)
- TRIM13 (tripartite motif containing 13)
- ZNF862 (zinc finger protein 862)
- P4HA2 (prolyl 4-hydroxylase subunit alpha 2)
- BRWD1 (bromodomain and WD repeat domain containing 1)
- HLA-DOA (major histocompatibility complex, class II, DO alpha)
- CBLL1 (Cbl proto-oncogene like 1)
- SNCA (synuclein alpha)
- FBXO9 (F-box protein 9)
- STX1A (syntaxin 1A)
- WASHC3 (WASH complex subunit 3)
- IL16 (interleukin 16)
- ZNF787 (zinc finger protein 787)
- ZNHIT2 (zinc finger HIT-type containing 2)
- TMT1A (thiol methyltransferase 1A)
- OGFRL1 (opioid growth factor receptor like 1)
- CDC27 (cell division cycle 27)
- ABR (ABR activator of RhoGEF and GTPase)
- AK2 (adenylate kinase 2)
- DKFZP434A062 (uncharacterized LOC26102)
- SHB (SH2 domain containing adaptor protein B)
- AAK1 (AP2 associated kinase 1)
- GP9 (glycoprotein IX platelet)
- LAMB4 (laminin subunit beta 4)
- ZXDB (zinc finger X-linked duplicated B)
- CCND2 (cyclin D2)
- COL8A2 (collagen type VIII alpha 2 chain)
- SORBS3 (sorbin and SH3 domain containing 3)
- FYN (FYN proto-oncogene, Src family tyrosine kinase)
- KLF3-AS1 (KLF3 antisense RNA 1)
- CPED1 (cadherin like and PC-esterase domain containing 1)
- GYS1 (glycogen synthase 1)
- ZNF783 (zinc finger protein 783)
- AURKA (aurora kinase A)
- CCNC (cyclin C)
- ELP3 (elongator acetyltransferase complex subunit 3)
- HTR3A (5-hydroxytryptamine receptor 3A)
- ASCC1 (activating signal cointegrator 1 complex subunit 1)
- GRID2 (glutamate ionotropic receptor delta type subunit 2)
- ANP32A (acidic nuclear phosphoprotein 32 family member A)

Down-regulated or lower (49):
ACAA1, ACSL1, AHCYL2, AHSA1, ANKRA2, API5, ARL6IP1, ATP2A3, ATP9A, BSPRY, C2, CADM4, CALU, CAPN1, CCNH, CD320, CENPC, CEP85, CHMP6, COL19A1, COPS8, CRK, CRYBB1, DPP6, EML3,
FKBP14, FN1, GALNT10, GBE1, GIT2, GTF3A, HFE, HSPH1, HTR5A, IPO13, JAG2, MELK, NRG1, POLG2, PTK2, RELB, RPL39L, SESN1, SHC1, SLC7A6, SPEN, TBX10, ZNF10, ZNF451
